Gene set: Downregulation Ddx5 Ddx17 GSE94372 1
Species: Homo sapiens
Database: Enrichr library RNAseq Automatic GEO Signatures Human
Study: GSE94372
Set type: genes differentially expressed between conditions of a GEO RNA-seq study

Up-regulated or higher (250):
ABCA3, ABCB6, AC006011.4, AC007192.4, AC007899.3, AC011816.1, AC067945.3, ACLY, ACO1, ACTN4, AKAP12, AL049829.1, AL513122.1, ANGEL1, ANXA10, APOL2, APOL3, ARNT2, ASH2L, ATP5F1A, ATP6V0A2, ATP9A, B4GALT6, BATF2, BBS4,
BMAL1, BMAL2, BMS1, BNC1, BRIP1, C1DP1, C1GALT1P1, CAMKK2, CBR4, CCT6B, CD274, CDC45, CENPH, CENPU, CEP164, CEP290, CHRNA5, CIRBP, CMPK2, CMTR1, CREB3L2, CXCL10, CYP4F35P, DDX17, DDX5,
DDX50, DDX60, DDX60L, DEMA1, DESI1, DHRSX, DHX58, DMXL2, DSN1, DTX3L, DZIP3, EGR1, EGR3, EHBP1L1, EIF2AK2, EIF2D, ENOSF1, ETAA1, FAM234A, FCF1P7, FKBP5, FRAS1, GALC, GALNT12, GBF1,
GPD1L, GPR135, GPR176, GSAP, GSTZ1, GTF3A, GTF3AP2, HAUS4, HECTD2, HELZ2, HIP1, HIRA, HNRNPUL2-BSCL2, HSPA12A, ICA1, IDE, IDH2, IFI44L, IFIH1, IFIT1, IFIT2, IFIT3, IFIT5, IFITM2, IGF2R,
IL15RA, IMPACT, INPP4A, INPP5F, INTS3, KAT14, KAT2B, KIAA0319L, KRCC1, LANCL1, LGMN, LIG1, LIPA, LNPEP, LOX, LRP8, LSS, LYST, MAGED1, MAGOHB, MAP7D1, MAPKAPK3, MIB1, MLKL, MNS1,
MTG1, MTND4P35, MYH14, NDST1, NEMP1, NIPAL2, NLGN2, NLRC5, NMI, NOTCH3, NOVA1, NPTXR, NRG4, NT5DC1, NUP155, OAS1, OAS2, OAS3, OASL, PARP12, PARP14, PARP9, PATE1, PATE3, PATL2,
PCYOX1L, PET117, PHB2, PHTF1, PI4K2B, PIGW, PIGX, PLBD2, PLSCR1, PM20D2, PML, POGLUT3, POLA2, PPARGC1B, PPL, PPM1G, PRKDC, PRPF8, PSMC1P1, R3HDM2, RAB3IL1, RBM43, REEP6, RETNLB, RETSAT,
RIGI, RMDN1, RMI1, RP11-144O23.22, RP11-231C14.4, RP11-252I14.2, RP11-322D14.1, RP11-378J18.10, RP11-392E22.9, RP11-529K1.3, RP11-557C9.1, RP11-717K11.2, RP4-800G7.3, RPL7P14, RSAD2, RTP4, RWDD2B, SAMHD1, SDCCAG8, SEC16A, SEMA3D, SF3B3, SH2D5, SHOC1, SIGMAR1,
SKIC8, SLC26A2, SLC37A4, SLF2, SMC6, SMIM14, SNX9, SOS1, SP100, SP110, SPON1, SSH1, STAC3, STARD4, STAT1, STAT2, STXBP5L, TAMM41, TAP1, TAS2R42, TATDN2P2, TAX1BP3, TDRD7, TENT5A, THBS3,
TLDC2, TMEM129, TMT1B, TMX4, TNFSF10, TRANK1, TRIM14, TTL, TUBGCP5, TXNRD3, UBE2L6, UEVLD, URB1, UROS, USP18, USP41P, USP5, VAMP4, XXBAC-B562F10.11, ZCCHC14, ZHX3, ZNF280C, ZNF318, ZNF322P1, ZSCAN12P1

Down-regulated or lower (250):
ABHD2, AC002984.2, AC005779.2, AC021016.7, AC023283.1, AC083862.6, AC110299.5, ACP4, ADAM8, ADAMTSL4, AMOTL1, ANP32BP3, AQP1, ARHGAP30, ARHGDIB, ARL10, ARL2-SNX15, ARL6IP1, ASS1P12, ATE1OSP, ATP2A1, ATP5MC1, AZGP1P1, BCL2L2-PABPN1, BPIFB9P,
BRAT1, BTG2, BTNL10P, C16orf96, C19orf67, C1QL4, CACNA2D4, CACNG1, CAPN2, CAPN8, CASTOR3P, CATSPERD, CCDC144CP, CCDC28B, CCDC78, CDH4, CDIP1, CEACAM5, CEACAM6, CEL, CFAP161, CHADL, CHGA, CHMP4A, CHRNA10,
CIAO3, CICP22, CILP2, CKM, CLDN15, CLDN19, CNTNAP3P1, CNTNAP3P5, COL11A2, COL20A1, COL7A1, CPLX2, CSPG4, CSPG4P11, CTB-102L5.4, CTC-432M15.3, CTD-2568A17.1, CTRB2, CXCR4, CYP2A6, CYP2A7, CYP2F2P, CYP2G1P, DCTN5, DERL3,
DIPK1B, DNAAF8, DNAH1, DNAI1, DNM1P51, DOC2GP, DUXAP8, EDN1, EFEMP2, ELF3, F7, FAXDC2, FERMT3, GAL3ST4, GJC2, GNB1L, GOLGA6A, GOLGA6C, GOLGA6D, GPR78, GREP1, GRIP2, GTSF1L, HAPLN3, HCRTR1,
HGFAC, HYAL1, IFITM10, IL16, IL17C, IL17REL, ITGB7, JAM3, KCND1, KCNK7, KIRREL3, KRT4, KRT8P26, KRTAP5-10, LA16C-60H5.7, LAG3, LEFTY1, LGALS2, MAMDC4, MAPK15, MARCHF10, MARK2P17, MARK2P6, MARK3P3, MFNG,
MFRP, MKNK2, MRGPRD, MROH6, MSANTD1, MSLN, MSMB, MST1, MTUS2, MYL6P1, MYLK2, MYO15B, MYO1G, MYRF, N4BP3, NDRG1, NDUFAF3, NHLRC4, NHSL3, NIFKP4, NIFKP8, NLRP5, NPAS1, NPC1L1, NPR2,
NR1H3, NXPH3, OAT, OTULINL, PABPN1L, PDLIM5, PEDS1, PGAM1P12, PIEZO1P2, PIP5KL1, PLIN4, PMF1-BGLAP, POU2F2, PPIEL, PPP1R3B, PSD2, PSMC1P7, PTK6, PYGM, QRFP, RAB28P5, REC8, RGS11, RNF112, RNF39,
RP11-153M3.1, RP11-169K16.8, RP11-20I23.1, RP11-216L13.17, RP11-302B13.1, RP11-302B13.5, RP11-330H6.5, RP11-33O4.2, RP11-392A14.9, RP11-462B18.3, RP11-522B15.6, RP11-551L14.8, RP11-599J14.2, RP11-694I15.7, RP11-69H7.2, RP11-69H7.4, RP11-723O4.3, RP11-949J7.8, RP3-477O4.5, RP4-613B23.5, RP4-614O4.11, RPL28, RPL39P5, SALL4P7, SAP25,
SBSN, SEC31B, SFT2D3, SHISA7, SIGLEC1, SIX6, SLC15A3, SLC22A8, SLC23A3, SLC38A8, SLC6A3, SMIM24, SNX32, SPACDR, SPATA31G1, SPON2, STEAP3, STKLD1, STX16-NPEPL1, SUB1P3, SYCE1L, TAF9, TAMALIN, TAS1R3, TBX1,
TBX15, TBX2, TBX4, TGFBI, TGIF2-RAB5IF, THBS4, TLE3, TLR9, TMEM105, TMEM116, TMEM59L, TMEM86B, TOR4A, TPM2, TSPAN18, TTLL10, UBE2Q2P16, USP32P3, VPREB3, WBP2NL, XXBAC-B444P24.10, YJEFN3, ZC3H12B, ZNF117, ZNF251
